Organism: Homo sapiens
Source: Harmonizome dataset Tahoe Therapeutics Tahoe 100M Perturbation Atlas
Set type: drug perturbation
Association: gene-drug perturbation associations by differential expression of gene following drug perturbation
Measurement: gene expression by RNA-seq

Increased expression (100):
- GAPDH (glyceraldehyde-3-phosphate dehydrogenase)
- HSP90B1 (heat shock protein 90 beta family member 1)
- ERO1A (endoplasmic reticulum oxidoreductase 1 alpha)
- HSPA5 (heat shock protein family A (Hsp70) member 5)
- FTL (ferritin light chain)
- FTH1 (ferritin heavy chain 1)
- HSP90AA1 (heat shock protein 90 alpha family class A member 1)
- ITGB1 (integrin subunit beta 1)
- FNDC3B (fibronectin type III domain containing 3B)
- PLOD2 (procollagen-lysine,2-oxoglutarate 5-dioxygenase 2)
- ANXA1 (annexin A1)
- HNRNPA2B1 (heterogeneous nuclear ribonucleoprotein A2/B1)
- NFAT5 (nuclear factor of activated T cells 5)
- ARIH1 (ariadne RBR E3 ubiquitin protein ligase 1)
- PDIA3 (protein disulfide isomerase family A member 3)
- PPP3CA (protein phosphatase 3 catalytic subunit alpha)
- P4HB (prolyl 4-hydroxylase subunit beta)
- PKM (pyruvate kinase M1/2)
- RERE (arginine-glutamic acid dipeptide repeats)
- IGFBP3 (insulin like growth factor binding protein 3)
- FOSB (FosB proto-oncogene, AP-1 transcription factor subunit)
- HNRNPC (heterogeneous nuclear ribonucleoprotein C)
- SMOC1 (SPARC related modular calcium binding 1)
- FGB (fibrinogen beta chain)
- RBM39 (RNA binding motif protein 39)
- RPS4Y1 (ribosomal protein S4 Y-linked 1)
- YWHAZ (tyrosine 3-monooxygenase/tryptophan 5-monooxygenase activation protein zeta)
- PYGL (glycogen phosphorylase L)
- BASP1 (brain abundant membrane attached signal protein 1)
- LDHA (lactate dehydrogenase A)
- FOS (Fos proto-oncogene, AP-1 transcription factor subunit)
- RBPJ (recombination signal binding protein for immunoglobulin kappa J region)
- ANXA2 (annexin A2)
- PABPC1 (poly(A) binding protein cytoplasmic 1)
- DOCK4 (dedicator of cytokinesis 4)
- CRIM1 (cysteine rich transmembrane BMP regulator 1)
- MCL1 (MCL1 apoptosis regulator, BCL2 family member)
- PPP1R15A (protein phosphatase 1 regulatory subunit 15A)
- FMNL2 (formin like 2)
- BNIP3L (BCL2 interacting protein 3 like)
- PARD3 (par-3 family cell polarity regulator)
- CITED2 (Cbp/p300 interacting transactivator with ED-rich tail 2)
- GPRC5A (G protein-coupled receptor class C group 5 member A)
- WAC (WW domain containing adaptor with coiled-coil)
- FNBP1L (formin binding protein 1 like)
- RAB7A (RAB7A, member RAS oncogene family)
- VEZT (vezatin, adherens junctions transmembrane protein)
- EIF1 (eukaryotic translation initiation factor 1)
- UGCG (UDP-glucose ceramide glucosyltransferase)
- ELL2 (elongation factor for RNA polymerase II 2)
- HERPUD1 (homocysteine inducible ER protein with ubiquitin like domain 1)
- GFPT1 (glutamine--fructose-6-phosphate transaminase 1)
- COPA (coat protein complex I subunit alpha)
- SFTPA2 (surfactant protein A2)
- BZW2 (basic leucine zipper and W2 domains 2)
- CALR (calreticulin)
- NEDD4L (NEDD4 like E3 ubiquitin protein ligase)
- DYNC1H1 (dynein cytoplasmic 1 heavy chain 1)
- TRA2A (transformer 2 alpha homolog)
- KTN1 (kinectin 1)
- IQGAP1 (IQ motif containing GTPase activating protein 1)
- PDLIM5 (PDZ and LIM domain 5)
- NDRG1 (N-myc downstream regulated 1)
- UBASH3B (ubiquitin associated and SH3 domain containing B)
- RAB1A (RAB1A, member RAS oncogene family)
- UBR5 (ubiquitin protein ligase E3 component n-recognin 5)
- FGG (fibrinogen gamma chain)
- FGA (fibrinogen alpha chain)
- ANKRD11 (ankyrin repeat domain 11)
- KMT2E (lysine methyltransferase 2E (inactive))
- SIPA1L1 (signal induced proliferation associated 1 like 1)
- TPI1 (triosephosphate isomerase 1)
- LGALS1 (galectin 1)
- DDIT4 (DNA damage inducible transcript 4)
- RNF145 (ring finger protein 145)
- SIK3 (SIK family kinase 3)
- SLC39A14 (solute carrier family 39 member 14)
- VCL (vinculin)
- MORF4L2 (mortality factor 4 like 2)
- APP (amyloid beta precursor protein)
- GDNF (glial cell derived neurotrophic factor)
- RSRC2 (arginine and serine rich coiled-coil 2)
- FLNB (filamin B)
- MSN (moesin)
- KDM5B (lysine demethylase 5B)
- HYOU1 (hypoxia up-regulated 1)
- MLLT10 (MLLT10 histone lysine methyltransferase DOT1L cofactor)
- ARF4 (ARF GTPase 4)
- NEGR1 (neuronal growth regulator 1)
- AP2B1 (adaptor related protein complex 2 subunit beta 1)
- MACF1 (microtubule actin crosslinking factor 1)
- PRR16 (proline rich 16)
- PCBP2 (poly(rC) binding protein 2)
- B2M (beta-2-microglobulin)
- PLS3 (plastin 3)
- TBC1D8 (TBC1 domain family member 8)
- RPLP0 (ribosomal protein lateral stalk subunit P0)
- LPP (LIM domain containing preferred translocation partner in lipoma)
- HLA-A (major histocompatibility complex, class I, A)
- CNOT1 (CCR4-NOT transcription complex subunit 1)

Decreased expression (100):
- GRAMD1B (GRAM domain containing 1B)
- MT2A (metallothionein 2A)
- TM4SF1 (transmembrane 4 L six family member 1)
- RPS27A (ribosomal protein S27a)
- TMSB10 (thymosin beta 10)
- RPL23 (ribosomal protein L23)
- TXNRD1 (thioredoxin reductase 1)
- PTMA (prothymosin alpha)
- UBC (ubiquitin C)
- SLC38A2 (solute carrier family 38 member 2)
- NPM1 (nucleophosmin 1)
- RPS12 (ribosomal protein S12)
- CFLAR (CASP8 and FADD like apoptosis regulator)
- RPL37A (ribosomal protein L37a)
- CYP1B1 (cytochrome P450 family 1 subfamily B member 1)
- EEF2 (eukaryotic translation elongation factor 2)
- RPS29 (ribosomal protein S29)
- KLF6 (KLF transcription factor 6)
- IER3 (immediate early response 3)
- RPL36 (ribosomal protein L36)
- RPL26 (ribosomal protein L26)
- RPS8 (ribosomal protein S8)
- ACTG1 (actin gamma 1)
- NFE2L2 (NFE2 like bZIP transcription factor 2)
- NRG1 (neuregulin 1)
- RPL4 (ribosomal protein L4)
- RPL31 (ribosomal protein L31)
- PM20D1 (peptidase M20 domain containing 1)
- WWOX (WW domain containing oxidoreductase)
- RPS21 (ribosomal protein S21)
- VPS13B (vacuolar protein sorting 13 homolog B)
- RPL17-C18orf32 (RPL17-C18orf32 readthrough)
- MKI67 (marker of proliferation Ki-67)
- RPS3 (ribosomal protein S3)
- PRKDC (protein kinase, DNA-activated, catalytic subunit)
- RPL9 (ribosomal protein L9)
- RPL5 (ribosomal protein L5)
- RPL37 (ribosomal protein L37)
- TPT1 (tumor protein, translationally-controlled 1)
- RPS17 (ribosomal protein S17)
- AHNAK (AHNAK nucleoprotein)
- AREG (amphiregulin)
- LRPPRC (leucine rich pentatricopeptide repeat containing)
- NCEH1 (neutral cholesterol ester hydrolase 1)
- BIRC3 (baculoviral IAP repeat containing 3)
- ATP5F1E (ATP synthase F1 subunit epsilon)
- ROBO2 (roundabout guidance receptor 2)
- FAF1 (Fas associated factor 1)
- OSMR (oncostatin M receptor)
- RPS25 (ribosomal protein S25)
- TBCA (tubulin folding cofactor A)
- RPLP1 (ribosomal protein lateral stalk subunit P1)
- ARL6IP1 (ARL6 interacting reticulophagy regulator 1)
- HDAC9 (histone deacetylase 9)
- RPLP2 (ribosomal protein lateral stalk subunit P2)
- RPL30 (ribosomal protein L30)
- UQCRB (ubiquinol-cytochrome c reductase binding protein)
- RPS24 (ribosomal protein S24)
- ITGA2 (integrin subunit alpha 2)
- XRCC5 (X-ray repair cross complementing 5)
- NTN4 (netrin 4)
- RFWD3 (ring finger and WD repeat domain 3)
- DNAJC5 (DnaJ heat shock protein family (Hsp40) member C5)
- CCT5 (chaperonin containing TCP1 subunit 5)
- NR4A2 (nuclear receptor subfamily 4 group A member 2)
- TOP2A (DNA topoisomerase II alpha)
- EIF5B (eukaryotic translation initiation factor 5B)
- AP3B1 (adaptor related protein complex 3 subunit beta 1)
- TNPO1 (transportin 1)
- ITFG1 (integrin alpha FG-GAP repeat containing 1)
- SRP14 (signal recognition particle 14)
- EIF4A1 (eukaryotic translation initiation factor 4A1)
- RPL15 (ribosomal protein L15)
- CCT4 (chaperonin containing TCP1 subunit 4)
- SEMA3C (semaphorin 3C)
- RPL36AL (ribosomal protein L36a like)
- ANKRD12 (ankyrin repeat domain 12)
- NIPBL (NIPBL cohesin loading factor)
- RPTOR (regulatory associated protein of MTOR complex 1)
- PABPN1 (poly(A) binding protein nuclear 1)
- TFPI (tissue factor pathway inhibitor)
- RPL12 (ribosomal protein L12)
- HNRNPUL2 (heterogeneous nuclear ribonucleoprotein U like 2)
- MAP3K20 (mitogen-activated protein kinase kinase kinase 20)
- NAV3 (neuron navigator 3)
- SLC38A1 (solute carrier family 38 member 1)
- RPL13A (ribosomal protein L13a)
- SF3B6 (splicing factor 3b subunit 6)
- VMP1 (vacuole membrane protein 1)
- SET (SET nuclear proto-oncogene)
- RTN4 (reticulon 4)
- RPL19 (ribosomal protein L19)
- RPL18 (ribosomal protein L18)
- DDX17 (DEAD-box helicase 17)
- KYNU (kynureninase)
- CMIP (c-Maf inducing protein)
- PTGES3 (prostaglandin E synthase 3)
- DGKD (diacylglycerol kinase delta)
- NAP1L1 (nucleosome assembly protein 1 like 1)
- EIF4G3 (eukaryotic translation initiation factor 4 gamma 3)

Set: Omeprazole_NCI-H2030
Omeprazole perturbation in NCI-H2030 cell line (Tahoe Therapeutics)
